# MAPK1 KD HUMAN GSE24592 SAMPLE 2891

Organism: Homo sapiens
Source: KEA3, kinase perturbations GEO library
Content: genes that change after a single kinase is perturbed (GEO study)

Genes (359):
ABHD10, ACADM, ACE2, ACP6, ANP32E, ANXA1, APIP, APOBEC3A, APOBEC3B, APOD, APOO, ARL4C, ASAP1, ASF1B, ASPM, ASRGL1, ATAD2, ATF3, ATP2B1, ATP8A2, ATR, AURKA, AURKB, B4GALT4, BIRC5,
BLM, BPGM, BRCA2, BUB1B, CASP3, CAV1, CBFA2T3, CBX5, CBX6, CCDC47, CCNA2, CCNB1, CCNB2, CCNE2, CCNF, CCSER2, CDC20, CDC25B, CDC45, CDC50A, CDC6, CDCA3, CDCA8, CDK1, CDKN3,
CDO1, CENPA, CENPF, CENPI, CENPM, CENPN, CENPU, CEP55, CERS6, CHEK1, CHEK2, CHMP5, CHN1, CHST11, CILK1, CIT, CKS1B, CLDN1, CLDN9, CLIC4, CPAP, CRABP2, CRYAB, CXADR, CXCL10,
CYP4B1, DCP2, DCPH1, DCPS, DECR1, DEK, DEPDC1, DHRS11, DIO1, DKK1, DLGAP5, DMXL1, DTL, DTYMK, EDEM1, EFEMP1, EGLN3, EGR1, EGR3, ELOVL6, ELP4, EPHA4, ESPL1, EXO1, EXOSC9,
F2RL1, FADS1, FANCG, FANCI, FERMT1, FILIP1L, FIRRM, FOXM1, GALNT1, GAS1, GATD3, GDPD3, GGH, GINS1, GINS2, GINS3, GINS4, GLUD1, GMNN, GNG5, GPN3, GPNMB, GPR87, GPSM2, GPX3,
GTF2I, GTSE1, H2AZ2, H4C11, HCAR3, HELLS, HIBCH, HJURP, HLA-DMA, HLA-DRA, HLA-DRB1, HLA-DRB5, HMGN4, HMMR, HPS5, HSPA14, IDH3A, IFIT2, IFIT3, IGFBP3, INPP5A, ISCA1, ITGB3BP, ITGB6, ITGB8,
JUNB, KCNN2, KCTD9, KIF11, KIF14, KIF15, KIF18B, KIF20A, KIF22, KIF23, KIF2C, KIF4A, KIFC1, KMT5A, KNTC1, KRT81, L1CAM, LAD1, LAMP3, LETM1, LGALS3, LIF, LIMCH1, LIN7A, LINC00963,
LMNB1, LOC642846, LOC81691, LRP2, LSG1, LYN, LYRM1, MAD2L1, MAPK1, MCM10, MCM2, MCM4, MCM5, MCOLN3, MDC1, MELK, MFAP3L, MFSD6, MIS12, MKI67, MLH1, MNAT1, MOCS2, MPHOSPH9, MPZL2,
MT1F, MT1X, MTCL1, MYBL1, MYC, NAP1L4, NASP, NCAM2, NCAPG, NCAPG2, NCAPH, NDC80, NEDD4, NEK2, NEMP1, NHLRC2, NMU, NR1D2, NRGN, NUSAP1, NXPE3, OAS3, OBI1, ODAM, OGDH,
OIP5, OPA1, ORC3, OSTM1, OXSR1, P2RY2, P3H2, PAK2, PALS2, PARPBP, PBK, PGCKA1, PHACTR2, PIGA, PIGF, PIK3CA, PIMREG, PLBD1, PLK1, PLS1, PMEL, POLE2, PPIP5K2, PPP1R3C, PPP2R1A,
PRC1, PRELID3B, PRIM1, PSMB6, PSRC1, PTTG1, PTTG3P, PVALB, RAB11FIP2, RAB28, RACGAP1, RAD51AP1, RAD54L, RASGRP1, RASL11B, RBKS, RBM8A, RBPJ, RECQL4, REV3L, RGS16, RHOC, RNASEH2A, RND1, RNF6,
RNFT1, RPA3, RPIA, RPRM, RRM1, S100A8, S100A9, SAMD4A, SAMHD1, SERPINB6, SFN, SHCBP1, SHLD2, SIRAL2, SKA1, SLC16A6, SLC25A15, SLC30A1, SLC30A9, SLC35A5, SLC35C1, SLC39A14, SLC5A6, SLC7A6, SLCO4A1,
SLCO4C1, SLIT2, SLK, SMC2, SNX10, SNX5, SOCS2, SPAG5, SPANXC, SPC25, SPDL1, SPHK1, SRBD1, STAG2, STAMBP, STBD1, STK38L, SUCO, SUZ12, TACC3, TCIM, TGFB2, TGFBI, TIPIN, TK1,
TMEM135, TMEM230, TMEM254, TMPO, TNFRSF11B, TNFSF10, TOP2A, TPX2, TRIP13, TRMT13, TROAP, TTC9, TTK, TYMS, UBE2C, UBE2G2, UBE2H, UBL3, UCHL5, UGT1A10, UGT1A4, UPF3A, UPK1A, UPK2, VAMP3,
VGLL1, VTCN1, WEE1, WFDC2, WWP1, ZNF165, ZNF652, ZWILCH, ZWINT
